Organism: Homo sapiens
Source: Enrichr library LINCS L1000 Chem Pert Consensus Sigs
Set type: genes differentially expressed after treatment with a drug or compound
Resource: https://maayanlab.cloud/sigcom-lincs/#/Download

Up-regulated or higher (248):
ABCC2, ACTA1, ACTC1, ADAMTS5, ADI1, ADM, AEBP1, AGT, AHSG, AK1, AKR1B10, AKR1C1, AKR1C2, ALB, ALDH3A1, AMBP, AOX1, AP1M2, APOA2, APOB, APOC1, APOH, ASS1, ATF3, ATP5MC1,
AVPI1, AZGP1, BAG2, BMP2, BTG2, C4BPA, C4BPB, CA2, CALML5, CCDC86, CCN2, CD55, CD79A, CDC123, CDC20, CDH1, CDKN1A, CES1, CHI3L2, CHPT1, CKM, CLC, CLTB, CLU, CPS1,
CREB3L1, CREM, CRP, CX3CR1, CXCL12, CYP1B1, DDX10, DDX21, DEFA5, DHCR7, DHRS2, DKK1, DNAJA3, DNAJC6, DSP, DUSP5, EEF1A2, EFHD1, EGR1, EIF4A3, EIF5B, ELF5, EN1, ENAH, EPB41L4B,
ETS2, FABP1, FGA, FGB, FGF13, FGG, FKBP11, FOS, FOSB, FST, FXYD3, GABRE, GABRP, GADD45B, GAL, GATA2, GCLM, GDPD5, GGH, GPRC5A, GPX2, GSTA4, HACD1, HMGCS1, HMOX1,
HPGD, HSD17B2, HSD17B6, HSPA1A, HSPH1, HTRA2, HYAL1, ID1, ID2, ID3, IFI30, IGFBP1, IGFBP4, IL32, IL6, INHBB, IPO13, ISG20, ITIH2, ITIH3, JMJD6, KIF20A, KLF2, KLF4, KLHL41,
KRT15, KRT19, KRT5, KRT7, KRT8, KRT81, LBP, LCK, LEFTY1, LGALS4, LMCD1, LMNA, LRP4, LRP8, LYPD3, MAGEA1, MAGEA12, MAGEA3, MAGEA6, MAMLD1, MB, MRPS16, MT1E, MT1F, MT1G,
MT1H, MT1M, MYBL1, MYC, MYL1, MYL4, MYO1B, MYOT, NAMPT, NDUFAF4, NELL2, NOP16, NPY1R, NR4A1, ODC1, OIP5, OLFML3, ORM1, OSR2, P2RX5, PAWR, PDE4B, PHLDA2, PKP1, PLA2G4C,
PLK1, PMP22, PNO1, POLG2, PPIF, PRKCQ, PWP1, RBMS1, RBP1, RET, RFTN1, RGS16, RGS2, RHOB, ROBO1, RPP40, RUBCNL, S100A10, S100A14, S100P, SCAND1, SCGB1D2, SCGB2A2, SCO2, SERPINA1,
SERPINA3, SERPINA6, SERPINB2, SERPIND1, SERPINF1, SERPING1, SFRP1, SGK1, SH2D2A, SIK1, SLC24A3, SLC25A15, SLC39A14, SLC5A6, SLC7A5, SLN, SNAI2, SPHK1, SPIB, STAP2, STAT1, STEAP3, STK26, TBX3, TCP1,
TENT5A, TF, TFF1, TFF3, TGFBI, TGFBR3, THBD, TM4SF1, TM4SF4, TMEM158, TOB1, TP53I3, TPD52L1, TRIM29, TST, UCK2, UGDH, UGT2B15, UGT2B4, UNG, USP7, ZFP36, ZFP36L2

Down-regulated or lower (246):
ACP6, ADD3, ADNP, AHR, AIF1, AKR7A2, ALAD, ALDH1A3, ANXA1, ANXA3, AQP1, ARFGAP3, ARHGEF3, ASRGL1, ATF2, ATP6V1D, ATP9A, AUTS2, B4GALT5, BBX, BCAM, BCAT1, BCL2A1, BHLHE41, BPGM,
BPIFA1, C1QTNF3, C2CD2, CA9, CAMK2N1, CASP10, CASP2, CASP4, CCNB1IP1, CD46, CD74, CD93, CDH2, CDH6, CFI, CHL1, CHST12, CLDN10, CLEC2B, CLEC4A, CLEC7A, COG7, COL18A1, COL1A2, COLEC12,
CPD, CPVL, CRYL1, CTSO, CTSS, CYBB, DCAF10, DCBLD2, DHX40, DPYD, DPYSL3, EDNRA, EFNB2, ENC1, ENO2, ENPP4, ERAP2, EREG, ETV5, F2R, F2RL1, FAM13A, FAM149A, FBXL5, FEM1C,
FEZ2, FGFR3, FHL1, FLT1, FOXF1, FOXJ3, FPR3, FRMD4B, FSTL1, FUT8, FZD6, GALNT12, GAS7, GASK1B, GCA, GIMAP4, GLB1L2, GNG10, GOLM1, GPATCH8, GPC4, GPR137B, GUCY1A1, GUCY1B1, HDAC9,
HLA-DRA, HLA-DRB1, HLTF, HOPX, HOXB2, ICA1, IFI44, IFI44L, IFI6, IFITM1, IGF2BP3, IL6ST, INPP5F, INSIG2, ITGAM, ITIH5, KCNJ15, KCTD12, KDM5A, KLF7, KLHDC10, LAMA3, LAMA4, LCN2, LDLRAD4,
LGALS2, LOX, LRRC17, LST1, LY75, LYPD1, MAGEH1, MCM9, MDK, MECOM, MEIS1, MEIS2, MGAM, MMP10, MMP12, MPPED2, MUC16, MXI1, MYO5C, NACC2, NBPF10, NEDD9, NFKBIE, NIPSNAP2, NME5,
NOX4, NPC2, NPTX2, OAT, OSMR, OXR1, PARP2, PCP4, PDGFD, PDP1, PELI2, PFKL, PGK1, PKD2, PLAT, PLBD1, PLCB1, PNMA2, POGZ, PROM1, PRPF4, PTGIS, PTPRA, RASGRP1, RASSF2,
RBL2, RBM3, RBM47, RDH11, RERE, REST, RGS5, RIT1, RNASE1, RNASE6, RTP4, S100A2, SCGB1A1, SCP2, SCYL3, SEMA3A, SEMA3C, SERPINB6, SKAP2, SLC25A36, SLC2A5, SLC37A4, SLC3A1, SLC44A4, SMURF2,
SORBS1, SORL1, SPAG16, SPARC, SPARCL1, SPON1, SPRY1, ST18, STK39, STON1, SYT11, TARBP1, TCTA, TFEC, TFPI2, TGM2, TLE2, TLR3, TNFAIP2, TNFAIP8, TNFSF10, TNFSF4, TPM2, TRAPPC3, TREM1,
TSPAN12, TTC3, TUBB2B, TXNIP, UNC119B, WFDC2, WLS, YPEL5, ZBTB18, ZFYVE26, ZKSCAN1, ZNF189, ZNF217, ZNF264, ZNF292, ZNF432, ZNF467, ZNF468, ZNF586, ZNF83, ZSCAN18

Set: NSC-697923
